LJP006 HME1 3H-GSK-2126458-0.37
Homo sapiens, Enrichr library LINCS L1000 Chem Pert

Set type: genes differentially expressed after treatment with a drug or compound
Resource: https://clue.io/

Up-regulated or higher (89):
MAFB, PTPN2, PDGFRL, RGS2, ATF3, SOD2, SYT1, SLC35E2B, GPM6B, KRCC1, HECA, VAV3, IGHM, VNN1, TRA2A, SLC38A2, ABCA8, WASHC4, DEPTOR, MTUS1, KLF5, KDM3A, HBP1, TBC1D15, DDX3Y,
NEU1, NBR1, ARID5B, ATG14, HMOX1, CCNG2, LY96, CYP1B1, KLHL21, IFRD1, LYN, NUPR1, PNRC1, C1S, CAMLG, DLK1, RAPGEF2, SEMA3C, HSPA6, NFIL3, EIF5, TSC22D3, OPN3, IRS2, DPP4,
ZNF277, YPEL5, FNTA, CBR3, ARL4A, DDIT3, CDKN1B, CPVL, TSPAN8, ANXA1, KCTD12, CDKN1C, RIOK3, NR1D2, SRPX, PLPP3, TXNIP, KLF2, DEPP1, GAB2, ATF4, DNAJB2, SAT1, DAPK1, STX1A,
JCHAIN, SOX4, RB1CC1, MTMR11, CDC42BPA, LGALS3, RNMT, GPATCH8, GPX3, MET, C7, CLEC2B, BTG1, NFKBIA

Down-regulated or lower (79):
SLC25A32 PCP4 TMEM158 S100A8 POLR1C GSTA1 IL1B ENO1 FOSL1 NME1 AUTS2 CCN1 TIMM8B KRT6B S100A7 ATP2A2 DUSP14 IL1RN TMEM185B DHCR24 MAT2A B4GALT5 CYP2A6 ADAMTS1 MMP9
ADO PDE8B SPRR2B S100A2 NETO2 KRT13 GATM LOC283683 SERPINB2 MXRA7 ADIRF OLFM4 MYBL1 LEF1 PKM CRABP2 DUSP2 ACTR2 SFN PI3 PPP1R3C EGR2 SERPINA1 CDC42EP3 SDC4
KRT4 CDC25A CCND1 NOP16 APMAP TSLIG3A LCMT2 ASPH EPHX1 SLPI AQP3 LAPTM4B RRS1 FAM216A GNAS ALB COX17 FGFBP1 CYB5A CCND2 TACSTD2 PPIF SPINK5 ZBED2 NEBL
KRT5 YTHDF1 CTPS1 KRT6A
